17beta-estradiol_human_U2OS osteosarcoma cell line_GDS1094_ligand:44
Homo sapiens, Enrichr library Ligand Perturbations from GEO

Study: GDS1094
Set type: genes differentially expressed after treatment with a ligand
Resource: http://www.ncbi.nlm.nih.gov/geo/

Up-regulated or higher (321):
ILK, UFD1, LSS, CKB, HSPA1B, MAFF, ITPK1, CLDND1, MYRF, LPL, TUBA1A, PPP1R11, GSTT1, TMBIM6, RPN2, MAD1L1, HPCAL1, SERPINE2, SIGLEC7, NHERF1, CYB5R3, AGPAT1, CST3, FKBP4, GPC1,
TAX1BP1, PRDX2, PSMA3, PTGES, SLCO2A1, NFATC1, ATP6V0C, ITM2B, CTSZ, UPF1, NFIL3, ACOX2, TMED10, CHPT1, CDH4, JUND, CEBPD, WNK1, STUB1, CCND2, PRDX1, NSG1, TESK1, HSP90B1, COPE,
NBN, CTSB, TARS1, HLA-G, PTPRF, ANXA11, TPBG, RPL37, NFE2L1, CYC1, COX8A, ATP2A2, RPS19, SDF2L1, RPS3, SLC6A4, ASS1, RGS19, SH2B3, RGS3, CST2, UNC13B, PSMA2, COX7A2, NFKBIA,
SKP1, PLXNB1, RPS6KA2, PCM1, FLII, EIF1, TNFRSF12A, BCR, SEC61G, COX6C, HUWE1, RPS27, RPL18, NR1D1, LAPTM5, IKBKG, CACNA2D2, MDK, TPT1, PTGIS, GTF2A2, MGST2, S100A10, GABRD, HOXC6,
PAPSS2, MLST8, MCM3AP, RPL41, COX17, RNF11, RPL28, CEBPB, PAPSS1, DCTN6, APBB1, PSMB1, RPA3, MPC1, KLRC1, MIF, NAGA, RPS9, SLC12A7, EEF1A1, CMKLR1, RGS10, HLA-B, SNAI1, AKAP1,
YBX1, SDCBP, HOMER2, TOB1, RPL38, MAP2K1, NPR2, EZR, ISG15, RPL11, PTMA, MORF4L1, PSAP, CCND1, LY6E, ACO2, EEF1A2, ATP6V0B, GAS6, FDXR, JAK1, TIMP3, PEMT, SLCO4A1, HMGN2,
CTBP1, F13A1, CELSR2, PSMC2, OVGP1, EEF2, GALK1, UBE2S, HOXC11, MN1, GABBR2, UBA1, SDC4, CILP, COX7B, RPS11, MYH6, ALDH2, B2M, RPS15, SLC25A5, RPS5, RAB36, INPP5A, LRPAP1,
RAB5IF, CCNI, IRX4, SLC7A5, NDUFS4, ARPC1A, EIF4A2, COL18A1, CST1, TP53I3, RPL9, ARF1, GCH1, BLVRB, LGALS1, PRDX6, IDH2, CHST8, PLA2G4C, COX6A1, MYO18A, KCNB1, SEC61A1, LTBP1, GRHPR,
OAZ1, SLC20A1, OXT, APOBEC3B, DHCR7, RTN2, PLPP2, TNPO3, BLMH, SSR4, NPC2, NDRG4, STAT6, PHLDA2, GAA, VWF, DCXR, KRT19, BAG6, SLCO2B1, RNF14, CHCHD2, ATP5MJ, GPER1, CUX1,
GALNT1, RCE1, GHRHR, IGF2, NR2F6, PDCD6, LAPTM4B, IFT27, RPL30, BSG, HOXC10, RHOQ, AFF1, DYNLT1, PTPRU, COX7A2L, CLIC3, UBD, POLR2F, GDI1, TPP1, GINS2, HK1, CHI3L2, MAPRE1,
UGDH, CD59, SLC6A8, TNIP1, CASP7, HLA-A, MARCKSL1, CYP1A1, CNN2, RALA, KRT10, SLC6A3, IGHMBP2, TNNC1, HSD17B4, C4A, ID2, PTS, CLCN4, RPL37A, FST, EPHX1, PABPC3, HLA-C, RER1,
MYOF, ABCA3, LAMC1, LMNA, ISG20, TFF1, LSR, PLOD2, PSMB4, CD22, HSPB8, C3, ITPR1, TH, MUC1, PABPC1, ST3GAL1, ARF5, ETFB, IFITM3, RGL2, PTTG1IP, CST4, RPS28, EXT2,
CST5, NDUFC2, NDUFV2, ALPP, IL32, PTPRM, PHF11, MATN1, EDF1, TRIOBP, HAX1, MAGEB2, CA12, H3-3B, LLGL2, STAM, SDS, PTP4A2, UBB, CD300C, GSTO1

Down-regulated or lower (279):
ABCE1 ACLY ACTB ADGRG1 ADSL AIMP2 ALCAM ALDOA AMPD2 ANP32A ANXA1 ANXA10 ANXA2 ANXA5 AP2M1 APEX1 ARL6IP5 ATIC ATP1A1 ATP5F1B AXL BANF1 BCAP31 BCL2L1 BEX3
BHLHE40 BMP5 BUD23 CA2 CALB2 CALM2 CAP1 CAPN2 CAPNS1 CAPRIN1 CBX1 CCN1 CCN2 CCT2 CCT3 CCT4 CCT6A CCT7 CD151 CDC20 CDK4 CFL1 CKS1B CKS2 CLIC1
CLU CNN3 COL4A1 COPS6 CORO1C CPSF4 CSRP1 CTNNAL1 CTPS1 CUTA DAG1 DBN1 DDAH1 DDX21 DDX39B DHRS2 DKC1 DLC1 DNAJB2 DSTN DUSP1 EDN1 EEF1D EIF3CL EIF3E
EIF4A1 EIF4B ELOVL1 ENO1 EXT1 FABP5 FBN2 FHL1 FHL2 FKBP1A FLNA FLNC FUT8 GADD45A GALNT2 GAPDH GDI2 GFUS GJA1 GLRX GNAI3 GPRC5A GSDME H2AC6 H2AZ1
HIF1A HMGA1 HMGB1 HNRNPA1 HNRNPA2B1 HNRNPAB HNRNPM HSP90AA1 HSP90AB1 HSPA8 HSPB1 HSPD1 HSPE1 HSPH1 ID1 ID3 IER2 ILF2 IMPDH2 INHBA IRAK1 ITGA3 JPT1 KARS1 KHDRBS1
KLF10 KLK6 KRT17 KRT18 KRT8 KRT81 LAMB3 LASP1 LBR LDHA LDHB LGALS3BP LIMS1 LTA4H MACROH2A1 MAGED2 MBOAT7 MCM2 MCM3 MDH2 MGST3 MMP9 MRPL3 MSN MT1H
MT1X MT2A MTCH1 MTCH2 MTHFD1 MXRA7 MYC MYH9 NCOR2 NDN NDUFS6 NEFL NIPSNAP1 NME1 NNMT NONO NOP56 NPM1 NUCLEOLIN ODC1 PAICS PALM2AKAP2 PARK7 PCBP1 PCNA
PDGFC PDHB PEA15 PFKP PGAM1 PGK1 PHB1 PKM PLP2 PLSCR3 PODXL POLR2G PON2 PPA1 PPIA PPP4R1 PRAME PRMT1 PRNP PSG5 PSMD2 PSMG2 PTGES3 RAB31 RACK1
RALB RAN RANBP1 RHOA RHOC RND3 RNPS1 RPL12 RPL18AP3 RPL19 RPL22 RPL24 RPL35 RPL4 RPL5 RPL7 RPL8 RPLP0 RPS12 RPS15A RPS17 RPS21 RRM2 RTN4 S100A11
S100A2 S100A6 SARAF SELENOW SEMA3B SERPINE1 SFN SFPQ SFRP1 SH3BGRL3 SH3BP4 SHC1 SLC38A2 SMS SNAPC1 SNU13 SOD1 SOX4 SOX9 SPARC SQLE SRI SRM SRPX SRSF2
SUCLG1 SYNGR2 TAF6 TGM2 TIMP1 TJP1 TMSB10 TPI1 TPM1 TUBB TUBB3 TUBB4B TXNRD1 TYMS UPP1 VAT1 VCP VDAC1 VDAC3 VIM WNT5A XRCC5 XRCC6 YBX3 YWHAH
YWHAQ YWHAZ ZFP36L1 ZYX
